NRAS DEPLETION - siRNA siMut10 human GSE12445 sample 1021
Homo sapiens, Enrichr library Gene Perturbations from GEO

Study: GSE12445
Set type: genes differentially expressed after knockdown, knockout, mutation or overexpression of the named gene
Resource: http://www.ncbi.nlm.nih.gov/geo/

Up-regulated or higher (190):
CSTB, TAX1BP1, SRP14, NCOA4, ARMCX1, CCNG1, PFN2, PUDP, RPS3A, COX6B1, CTSA, RPL32, FTH1, RPL31, JPT1, NQO1, AARS1, COX8A, IL24, PTTG1, AKAP12, MFSD12, GPI, RPS7, CDC25B,
WASHC2C, BFAR, TPT1, HSP90AB1, ZNF706, YWHAZ, ATP6V1B2, GSTO1, PGD, HUWE1, RXRG, NACA, TRMT112, RPLP0P6, FTH1P5, SQSTM1, BEX3, MLLT11, NPM1, MORF4L2, FDFT1, LDHB, EPS8, VAT1, SDCBP,
TRIP12, MYH10, TUBB, MAP1LC3B, TUBA1C, PPP1R3C, RPL37, FXR1, TSPYL5, H3P6, FAM21D, OAT, RPL39, RPS27, RRAGD, PCBP1, MXI1, ARL6IP1, POLR2J, TOMM7, HSPA2, HSP90AA1, HSPB1, HSPH1, SH3BGRL3,
SLC3A2, DDIT4, ATP6V0C, RPL19, RPS18, RPS23, RPL30, ATP6V1E1, PRKCD, RPL41, TXNRD1, SOD1, TOMM6, ATP6V1H, GSTP1, ATP5MF, SNRPD2, RRAGC, KIF20A, CCN3, KPNA2, VIM, SLC1A4, RPL35, CLTC,
TALDO1, NEU1, SNRPD3, TNS3, ANP32B, ATP2A2, CITED1, PLP1, SERPINH1, HMOX1, RPL7A, SASH1, RTL8C, UBC, MITF, RPS15, PSMB1, CBR1, OSBPL9, MDH1, ATP6V1G1, INPP4B, RPL13A, RBMS1, RPL34,
TUBA1B, RPL27A, GNPDA1, SNRPA, PSMB2, UQCRFS1, TENT5A, RPLP2, UBE2E1, NUSAP1, ATP6V0D1, IRS2, GCLM, NOP10, GYPC, MICU1, LAMTOR5, S100B, PIR, NDUFB4, IDI1, POMP, AVPI1, VPS35, GABARAP,
BAG3, ADIPOR2, RRAGA, RPS2, TMEM14A, TKT, ACOT13, DYNLRB1, NPC2, GAPDH, ATP5MC3, CDKN3, TAF10, MAGED1, CFL1, GLA, TUBB3, EIF4A2, CLTA, EEF1A1P9, IDH1, CKS2, RPL37A, COX4I1, SCD,
ATP6V0B, ADD3, FTL, RPS15A, SOX10, TCEAL9, LGALS1, UBB, EEF1A1, DBI, ATP5PD, HLA-A, SLC7A5, CERT1, PRDX1

Down-regulated or lower (410):
PTP4A2, PRNP, CD44, LDHA, GIPC1, IMPA1, MARCKSL1, PFN1, PRDX4, PLAUR, MT1H, TIMP3, RPN2, YBX1, SMS, IMPDH2, RACK1, CYFIP1, PIEZO1, LOXL2, AMOTL2, BTF3, LIF, CXCL8, CCT2,
ITGAV, CLIC4, EIF3G, SRP9, SEH1L, SLC25A5, CTNNAL1, PABPC3, TUBG1, CCT3, CARHSP1, RTN4, XRCC5, CD59, HHEX, JTB, ANXA5, EIF3L, ATP5F1C, KLF10, UBE2C, PSMD2, HSPA5, PRMT1, REXO2,
FEZ2, KPNB1, PRPF8, TUBB6, KRT10, BTG1, UAP1, CMPK1, CEP170, RPL24, ACTN4, DDAH1, SLC39A6, HJURP, NOP56, DYNLL1, PCNA, TBC1D4, GNG5, HNRNPA1P10, MTHFD2, NELFE, RPL36, COL15A1, EFHD2,
GULP1, TAGLN2, ECI2, IFNGR2, STRA13, MYOF, TIMP1, LOC100505584, CSRP2, SMURF2, EIF1B, RAC1, RPS4Y1, NDUFAB1, PPP1R11, RPS8, CYCS, CCN2, ATP5F1A, TPM1, ADGRG1, ARPC2, MTHFD1, PTPRK, LSM7,
RASA1, SETP4, RPS12, TGFBI, HNRNPK, HLA-DRB3, FLNA, FZD7, SERBP1, ATIC, SNRPG, MCM7, FLNB, USP1, YWHAQ, DUSP6, NAA50, ZWINT, PLEC, CALM2, RPS6, DSTN, FN1, IFRD1, H3-3B,
EIF3B, IPO5, RPF1, DYNC1I2, EIF6, NME1, DKC1, PRKAR2B, IRAK1, TM9SF3, NOMO2, EPHA2, SFRP1, AP1S2, LRRC59, RPS29, MCM3, TOMM20, MT1G, ANXA2P2, CCT5, EIF3F, PPIB, ITGB1, PLOD3,
P4HB, HNRNPAB, TM4SF1, PPP1CA, RHOA, MCAM, CCDC86, PPP1R14B, RBBP7, SUMO3, MSN, RPS19, CAPN2, CAPZA1, TAX1BP3, EIF4G2, SNHG32, MXRA7, AHCY, ZNF207, DDX21, BSG, ACTN1, TUFM, HPRT1,
PPP1CC, PTDSS1, FHL2, ATXN10, EZR, HINT1, GBE1, MYBL1, PTBP1, EEF1G, RLIM, ITGAE, MYL12B, H2AZ1, LAMC1, RAP1A, DLD, TGFB1I1, SRSF3, TRA2B, NET1, CDK1, RPS5, CCND1, MAFF,
CIAO2B, ANXA1, RTN3, COPB1, MT1X, SRPX, ITPR3, WDR45B, ACTG1, EMP2, EIF4A1, YME1L1, BAG6, RRM2, PARK7, RPS20, RCAN1, TMSB4X, LAPTM4A, RPL14, CCN1, SUB1, WDR1, IGFBP3, ARHGAP29,
LIMS1, RPL23, FKBP1A, MRPL3, NT5E, BZW1, DNAJC9, TMA7, IGF2BP2, ACTR2, ODC1, COTL1, LARS1, FXYD5, COL5A2, YWHAB, PHLDA2, ACTR3, DRAP1, ACTB, CD99, RPL23A, RPLP0, PDIA6, RPS3,
IER2, ENO1, OTOR, COL1A2, GMNN, EEF2, DNMT1, HNRNPA1, C1QBP, RPS17, NEDD4, HMGB1, GNG12, SPATS2L, LMNA, CLIC1, TUBB4B, EIF1, SPRY2, TSPAN13, ARPC1B, ITGA6, NONO, LAMB1, SET,
AXL, CST3, CHRDL1, PALM2AKAP2, IMMT, RPL13, GGCT, RPL28, GLO1, MGLL, MMADHC, ACOT9, STRAP, DDX39A, MT1F, HAT1, U2AF1, RFC4, PSME3, FABP5, NBPF10, PYGB, CNN3, SMC1A, MT1HL1,
S100A10, ARPC5, PEA15, SEC61G, CEP15, TPM2, SLC38A2, HLA-DRA, S100A6, MOK, CCT6A, ZYX, TFRC, SERPINE2, PMP22, HMGA1, S100A11, BZW2, EBNA1BP2, SCHIP1, RIC8A, RPLP1, UTP6, SH3BP4, CEMIP,
SNX7, PTMA, PXDN, SRSF2, RHOC, ROCK2, FNDC3B, ANXA2, SGK1, COL4A2, FAT1, PLP2, ADSL, RPL11, STARD7, HNRNPR, RPS27A, AP2M1, IER3, EIF3CL, ADAM9, EIF5A, DCTPP1, SSR4, HDAC1,
MAPK1IP1L, BLOC1S5, KBTBD2, FST, SPOCK1, CSNK2B, BAMBI, RND3, VDAC1, ALDH1A3, NHP2, ATP5F1E, RPL5, ILF2, EIF5, NME1-NME2, LAPTM4B, CFAP20, PABPC1, PTTG1IP, SMTN, HSBP1, NRAS, SLC20A1, MICU2,
MT2A, CSDE1, SLC25A3, MRPL15, THBS1, CENPU, PDIA3, HDAC2, HLA-DPA1, TRMT5, GLRX2, ENPP2, ZMPSTE24, RAP1B, SEC31B, ATP5F1B, IFRD2, MYH9, CAV1, CYC1, HIF1A, SDC4, DPYSL2, KRT18, CAP1,
DUT, CCT8, TMEM158, EMP1, BIRC2, CHCHD2, SRM, TNFRSF12A, CCT7, RPL21
